# thioridazine-6189

Organism: Homo sapiens
Source: Enrichr library Old CMAP
Set type: genes differentially expressed after treatment with a drug or compound
Resource: http://www.broadinstitute.org/cmap/

Up-regulated or higher (100):
GNRHR, NUPR1, CD36, TPM2, PLD3, PKIG, LPAR1, DCAF17, NFKBIB, KLF6, CFAP45, RSAD2, CCL4, ZNF93, OASL, TRIM29, COXFA4L2, IFIT3, CSF1, XIST, DCT, ITGB3, FOXO4, FGD2, SEPTIN10,
SLC38A7, MEAK7, PLSCR1, REC8, IFT27, C11orf16, MRNIP, DNAJC28, LY6G5C, PIP5K1A, CNNM4, PAFAH2, MICA, IL1RN, MED25, CXCL10, SLC4A4, NEK11, IL33R, ISL1, MIOS, PLEKHF1, PDE4DIP, CAP2, GPX2,
IFIT2, SSPN, CLC, LMF1, PAK5, BMP7, AP2A2, BAIAP2, CARMIL1, KLF2, GPR137, GPR153, RTEL1, LTBP2, NFASC, OPRL1, AGGF1, CXCL11, HAO2, ISG20, HROB, RELB, TESMIN, PLA2G4C, CACNB1,
P2RX5, CHRNA6, KMO, IFIT1, PRDM10, BCL3, XPNPEP2, FAM114A1, SLC22A17, SLC11A1, ME1, TCL6, RASGRP3, STX11, ELP6, ZNF407, MAGED2, LCMT2, ARMCX4, PPM1E, CYLD, XYLB, RGSL1, MUC8, SVEP1

Down-regulated or lower (100):
GAA BDH1 DDN ABCF3 SPRY1 RNF123 ISOC1 NT5DC3 B4GALT2 LINS1 LNPEP ANKH TNNT1 YY2 PRDM1 PRAMEF11 WDR33 NUBPL CHAC1 TCTN1 NPFFR1 ATAT1 CHRNB2 CDK3 PRELID3A
DLEU1 PRSS12 MVP MAP3K1 PFAS KRT8P12 TUBA3C RIN1 TBL3 L2HGDH LRRC20 RAB33A GABRB2 ARSB POM121 NDE1 DNAJA3 LOC390998 RRP9 TICAM1 CATSPERZ RPP25 WDR3 SLC7A5 ZNF137P
CCDC85C SIGLEC9 GRWD1 CCDC86 ERCC2 TNFRSF10D ZNF282 LIN7A SMYD5 ZNF76 CD3D SHPK SLC16A6 SURF2 ZNF23 GNG4 PARP16 PTGES2 SLC8B1 ZNF528 AMT SLC20A2 REXO4 ZNF606 TRAPPC14
ERN2 TIMM22 HMGA2 POM121L2 PRG2 ZBED1 SOX12 UNG FAM204A PKN1 CLSPN SCUBE3 ZNF232 EEF2KMT GALE RTL8A CD1D AGT LRP2 PDE12 FAM131A KCNK5 IGFBP4 FSTL3 RNF126P1
